Organism: Homo sapiens
Source: Enrichr library RNAseq Automatic GEO Signatures Human
Set type: genes differentially expressed between conditions of a GEO RNA-seq study

Up-regulated or higher (250):
KCNH3, CCND1, SLC7A14, CAMK2N1, HEXA, BEX3, CPE, TGFB1, ADAMTS2, NECAP1, CHD3, PTEN, PIANP, ADAMTS5, KCNMA1, OLFM2, FKBP1A, NPDC1, TMX4, TLCD3B, CLTC, SPRED3, RET, GFRA1, ARPP21,
GPRC5A, CCDC184, VAT1L, IGFBP3, CAPN2, IGSF21, ABCA2, FAM167A, ADCY2, ATP1A3, GPRIN3, LOXL3, PTPRT, TRPC4AP, ARF4, IDS, MLXIPL, NDRG4, ABCC8, NAV3, FAM135B, CBLN1, MAST4, EPPK1, CTNNA2,
PNMA2, RAB7A, RASGRF1, IQSEC2, PEX5L, SORCS1, HOPX, RHOBTB2, SRCIN1, ATP6V0E2, CNTN1, PCSK1, SIX2, CADM2, ADGRG4, ST8SIA3, MDGA1, SCG2, KCNC4, SEZ6, SSTR2, CLSTN2, TMEM130, MGAT3, ABLIM1,
LONRF2, SORL1, TSPAN1, MGAT5, ADAMTS9, SCAMP5, PAPPA2, TRPC7, TMPRSS6, PLPPR5, DNAJC12, GNB5, KCTD16, NLGN3, CLIP4, PRKAR1A, ADAM10, PFKP, SV2A, ATP8A2, BSCL2, HSPA4L, MAP1B, RABEP1, SLC6A11,
CACNA1G, DNM1, TM4SF4, METTL9, PDE3A, DKK3, RASGRP1, ATCAY, SCGN, LMX1A, C1orf21, DCX, SYT13, C21orf58, SPRN, GPRASP1, MYT1, GABBR2, KIF5A, KIF5C, RIMBP2, GLP1R, SYNPO, FRRS1L, SPOCK1,
PFN2, AEBP1, PXDN, DLG4, GXYLT2, TRIM2, KIF1A, PDZD4, RAB8B, ARF3, IAPP, AMPD3, RNF19A, FAM131C, SPOCK2, COL6A1, GATA6, ASTN1, KIF3B, SLC18A1, ADGRB2, PRICKLE2, GAD2, SHISAL1, C22orf42,
SUSD4, ATP1B2, LRRC4B, SYT17, CAMK2B, DICER1, HTATSF1, PITPNM1, G3BP2, SERTM2, RAB26, CHST1, TMEM190, SCN3A, JAZF1, LRFN1, STC1, SDC3, SCN2A, NCS1, CDH22, ENO2, TTBK1, SYNGR1, TP53I11,
MAPT, ANKIB1, TUBB4A, CCND2, RAB3B, SKIC3, SEZ6L, NIPA1, SNAP25, RPS6KA2, SLC22A17, FBXW11, SLC7A5, CGA, TPPP3, UNC5B, TMOD2, SLC25A53, GNG2, NLGN2, CALY, CHD5, STX1B, TMEM59L, NCALD,
VWA5A, ARHGEF17, PCDH1, TMEM229B, CPNE3, TMEM167A, AC013461.1, ADCY1, L1CAM, CNIH2, DPP6, MARCHF4, MAP2, CDHR3, PRKCH, AGAP2, HELZ2, PRKCE, EIF4A2, SYT5, BACE1, PTPRH, DHRS2, PROM1, GABBR1,
CIT, ERO1B, PRAG1, PREPL, STOX2, BAIAP3, HSPD1, GCK, NACAD, TCEAL7, JPH4, SPCS1, PPM1K, ENPP2, APLP1, LMTK3, CAMK1D, GAP43, TMOD1, ENC1, NRXN2, AASDHPPT, LPP, STMN4, PPL

Down-regulated or lower (250):
HIF3A, TSC22D3, FN1, S1PR2, PEX5, RELL1, EIF5A, PPP1R18, SMAD9, HADH, TMEM97, AGPAT3, LRP4, CDH6, SMIM24, CEBPA, CALB2, ANKRD13B, SLITRK2, SALL3, CDKN1C, BMF, HMGA2, AGO2, HCN1,
ACVR2B, MKNK2, RBMS2, TADA2B, MPZL1, SVIL, ANG, GLUD1, ADD1, MXI1, CDC42EP2, RPS25, NOLC1, CDH17, ATP11A, RRBP1, SMARCC1, KLF13, WLS, PLCG1, GOLGA2P7, ZFHX4, MLLT1, HNRNPA1, TMEM123,
SUFU, RAB11FIP3, ROBO2, FAM149A, NACC1, RIC1, PACSIN3, EFCAB14, ANTXR2, CECR2, MYO7B, GLUL, RGS2, GALNT2, RSPH4A, GOLM1, CLIP2, DPYSL5, SNN, SNX18, ACTN4, VAC14, ZNF710, ST8SIA4, CBLN2,
SBK1, BCAM, ZFTA, CHRD, ZFP36L2, HMGN1, GDF11, ASCL1, SLC29A1, SLC16A1, IHH, PMAIP1, GCNT1, SERINC5, APEX1, SOX4, HRK, NNAT, TBC1D24, GPRIN2, CMTM4, ABL1, CAPG, ARMH4, ITM2A,
RPLP0, GLI2, SESN2, IGF2, CILK1, ZBED3, ADGRL2, LMO4, IL6ST, ACSM3, VDAC1, TCF3, AFF1, IGFBP5, DMRTA1, FREM2, FOXK1, ARSL, RNF182, RAI14, BRD3, AKR1A1, SLC14A2, BCL11A, PLEKHO2,
SLC39A1, CCNJL, G0S2, NFIC, AKT1, BOC, MLEC, UNC13B, TAMALIN, RRAGD, PLXNC1, LAMB3, RAN, NR2F2, LGALS2, TOB2, LIMD2, NYNRIN, MSI1, CCDC8, MIDN, UBE2E3, NIBAN2, PTGR1, SRC,
SERPINI1, MMS19, IL13RA1, APBA2, TMEFF2, DLG5, RCOR2, KHNYN, CDH4, S100A11, HMGB3, CASP2, ASPNAT, RAB3D, LAMA2, VIL1, FGFRL1, MAF, ARRDC4, SLC41A3, RP1-152L7.5, MARCKSL1, RPL13A, RHOBTB3, EFNA5,
EMP3, SETD7, ANKRD50, C1orf198, MCRIP1, PLAGL1, MYH9, PTPRK, LAPTM4B, RHOB, COL8A1, EEF1A1, PLIN2, FTL, LRRC8A, CRMP1, DOT1L, KIAA1217, PCDH10, FZD4, BMP5, TNS3, GTF3C6, NOTCH2, ULK1,
SELENON, CPM, TGOLN2, IGF1R, JAM3, AGT, SAT1, CAPN13, GSTP1, EEF2, PRXL2B, BBX, PABPC1, BICD2, FLNA, ANO6, TES, LAPTM4A, TSPAN9, GLIS2, AHCY, LAMC2, GNA13, LRRN1, KLHL13,
ZFP36L1, MYO7A, PXYLP1, FOXO3, TGFBR3, SOX2, CGNL1, SLC7A2, ODC1, OLFML2B, JUP, TOP1, TTC28, HABP2, UGT3A1, TMEM184B, TUBB3, CLEC7A, SEMA3C, SV2B, SERPINF2, PTMS, MYCN, TSPAN14, COL1A2

Gene list: Bulk Six2 Knock Beta GSE147737 1
Study: GSE147737
